Organism: Mus musculus
Source: Enrichr library Gene Perturbations from GEO
Set type: genes differentially expressed after knockdown, knockout, mutation or overexpression of the named gene
Resource: http://www.ncbi.nlm.nih.gov/geo/

Up-regulated or higher (303):
Hint1 Rps12 Vim Zranb1 Tpm4 H2az1 Psma3 Saraf Tuba1a Malat1 Clca1 Muc17 Cfi Eif1 Hbb-b1 Sprr2a2 Spcs3 Slc41a1 Ddit4 Ube2d3 Snora23 Nabp2 Ergic1 A130014H13Rik Rpp21
Pmepa1 Atp1b1 Tbrg4 Cox6a1 Nhsl1 Lsr Fmc1 Agr2 Rnase1 Rbm38 Hypk Mrpl30 Dhcr24 Mcpt2 Kras Fads2 Lamp2 Mptx1 Nup153 Emg1 Mgp Cd38 Gcnt3 Fut2 Pnliprp2
Srp54c Pigr Tmbim1 D8Ertd738e Gm11545 Slain2 Rbm25 BC021614 Scarna13 Tmed4 Mir703 Txndc17 Cox17 Ociad2 Pyy Dynlrb1 Net1 Bag1 Mmp7 Rab7 Sec61a1 Ndufb7 Jagn1 Capza1 Ddx5
G530012D18Rik Abhd17b Bgn Suclg1 Rac1 Crip1 Ucp2 Gm8580 Ang Ccl9 Tuba1c Atp6-ps Mark2 Ccl11 Coxfa4l3 Gnb1 Defa6 Cdhr5 Gatad2b Ndrg3 Rplp1 Baiap2l1 Taf10 Lrrc59 Pla2g4c
Mbnl2 Clk1 Ube2d2a Myadm Gm10481 Actg1 Tagln2 Cnih4 Klk1 Eif4a3 Otub1 Rab2a Lsm2 Ptma Spdef Reg4 Mbd2 Defa15 Gpx2 Plp2 Rpl13 Ap1g1 Tifa Chmp4b Nutf2
Uba2 Uba1 Lgals6 Tmsb4x Calml4 Gm6981 Igfbp7 Ghrl Cks2 S100a6 Tmprss2 Atp5mk C1galt1 Gmds Fxyd3 Sec61g Dstn Tcn2 Gm6682 Defa32 Rps18 Tcf7l2 Prelp Ifitm3 Nus1 Atp5me
Gapdh Adamdec1 Pdia4 Reg3b Ca8 Defb1 Defa23 Cib1 Acta2 Gm15466 Reg1 Hapstr1 Pla2g2a Tmem54 Slc7a6os Aldoa Dpm2 Gm5523 Gsdmc4 Plac8 Cdc50b Lypd8 Serpina3n Hba-a1 Atp5f1a
Fnbp4 Snora3 Pld1 Trp53i11 Cox6c Rn7sk Tra2b Fn1 mt-Co2 Cdk1 Tomm7 Prr13 Elob Lgmn Kcnk1 Rpl11 Tgoln2 Muc2 Gsdmc3 Atox1 Clmn Rgs5 Gng5 Gsdmc2 RAB1
Snord14e Ang4 Hspa5 Gabarap Ldah Sprr2a1 St3gal4 C3 Mrpl42 Cldn15 Ca4 Idh1 Txnip Sdcbp Rbm3 Rpl31 S100a11 Clec2d Utp3 Cldn7 Gstm5 Spink4 Bcl3 Retnlb Dazap2
Psmb3 Dmbt1 C1qc Psmd8 Ifi27l2a Rhoj Muc13 Clps Atoh1 Reg3g Gm12070 Tmsb10 F11r Serpinb1a Rn18s Dad1 Cyb5a Tmem39a Ceacam1 Anapc13 Fam177a Pdxdc1 Kcne3 Rab8a Plpp5
Myc Ms4a8a Cox8a Kit Cenpb Actb Elf3 Cyc1 Socs3 Rps7 Ptms Mcpt1 Taf1d Rgs13 M6pr-ps Ecscr Ssr3 Rtn3 Gdpd1 Hoxb6 1110059E24Rik Pcgf3 Cfl1 Dcn Cystm1
Sparc Lum Lbh Ern2 Akt2 Cox7c-ps1 Mal2 Mat2a Gcg Cd24a Lrrc26 Rpl39 Ppp2cb Cd63 Tac1 Cd200l1 Gnai2 Cd164 Pnp Serinc2 Ssr2 Tram1 Srpra Dcaf12 Sting1
Reep5 Hspe1

Down-regulated or lower (297):
9130221H12Rik, Abcb1a, Abhd2, Adgrg7, Ak3, Aldh1b1, Anpep, Anxa4, Api5, Aqp1, Arl1, Arl2bp, Arl6ip1, Atf7ip, Atp5f1c, Atp5f1e, Atp5mc3, Atp5mf, Atp6v0c, Atp8b1, Aurkaip1, Axin2, AY036118, AY761184, Bckdk,
Bhlha15, Bsg, Btg1, Calm2, Calr, Cand1, Cbx5, Ccdc38, Ccl6, Ccnb2, Ccnd2, Ccpg1, Cd2ap, Cdca7, Cdk4, Chmp2a, Chtf8, CLCA4, Cldn25, Cln6, Clptm1, Cope, Coq9, Coro1c, Cotl1,
Cox4i1, Coxfa4, Cps1, Cse1l, Cybrd1, Defa17, Defa2, Defa22, Defa24, Defa35, Defa37, Defa38, Degs2, Desi1, Dnajb9, Dnajc3, Dpy30, Dynlt1a, Eef1a1, Eef2, Eif3h, Eif3k, Eif3l, Eif4a2, Eif4g2,
Esrp1, Ets2, Fabp2, Fabp6, Fkbp2, Gars1, Gm1123, Gm14305, Gm14430, Gm5643, Gpx1, Grsf1, Gstm1, Gstm2, Gstp1, Guca2a, Gvin-ps3, Gvin1, H1f5, H2ac15, H2ac18, H2ac19, H2ac21, H2ac22, H2ac23,
H2ac7, H2bc11, H2bc13, H2bc14, H2bc7, H2bc9, H3c10, H3c11, H3c14, H3c2, H3c3, H3c6, H3c8, H3f3b, H4c1, H4c14, H4c16, H4c2, H4c3, H4c4, H4c9, Hadh, Hdlbp, Higd2a, HIST1H2AP,
Hmga1b, Hnf4a, Hnrnpa1, Hook1, Hsp90ab1, Idh3g, Igha, Ighm, Ighv1-72, Igkj1, Igkv1-117, Igkv1-135, Igkv10-96, Igkv6-15, Igkv9-120, Impdh2, Insig1, Itlnb, Ivns1abp, Jchain, Kars1, Krt19, Krt8, Krtcap2, Kxd1,
Lgr5, LOC637260, Ly6e, Lypd8l, Lyz1, Mdh1, Mgam, Mid1, Mif, Mir505, Mrps18a, Mrps18c, Mrps24, Mt1, Mtch2, Myl6, Nckap1, Ndufab1, Ndufs2, Ndufs3, Ndufv2, Npm1, Nt5c, Numa1, Nupr1,
Oat, Olfm4, Otc, Pabpc1, Pdcd4, Pglyrp1, Phpt1, Pik3r1, Plcb3, Polr2j, Polr2l, Pomp, Ppat, Ppia, Prdx1, Preb, Prelid1, Prr15, Prxl2a, Psma5, Psmb8, Psme2, Rad21, Rgmb, Rmrp,
Rn28s1, Rnasek, Rnf126, Rny1, Rny3, Rpl10, Rpl12, Rpl13a, Rpl15, Rpl17, Rpl18a, Rpl19, Rpl23, Rpl28, Rpl32l, Rpl34-ps1, Rpl35a, Rpl36, Rpl36a, Rpl4, Rpl41, Rpl5, Rpl6, Rpl8, Rpl9,
Rplp0, Rps14, Rps15, Rps16-ps2, Rps2, Rps20, Rps21, Rps23, Rps24, Rps26, Rps27a, Rps27rt, Rps29, Rps3, Rps3a1, Rps5, Rps6, Rps8, Rps9, Samd5, Scnm1, Sdhc, Selenoh, Selenom, Selenow,
Serinc3, Serp1, Slc12a2, Slc14a1, Slc50a1, Smc1a, Smdt1, Smim14, Smim24, Smim7, Snord104, Snrpd1, Snrpd2, Snrpe, Sord, Sptssa, Sst, Stard3nl, Stx17, Sumo2, Surf4, Syngr2, Tff3, Timm21, Tmbim6,
Tmem243, Tomm40, Trp53, Tspan12, Tspan13, Tspan8, Tubg1, Uaca, Ubc, Ube2s, Uba52, Ubl5, Uqcrq, V165-D-J-C mu, Vaultrc5, Vdr, Wdr83os, Xist, Zfas1, Zfp362, Zg16, Znhit1

Gene set: Nod2 KO mouse GSE58948 sample 1120
Study: GSE58948
